# LJP006 LNCAP 24H-BI-2536-3.33

Organism: Homo sapiens
Source: Enrichr library LINCS L1000 Chem Pert
Set type: genes differentially expressed after treatment with a drug or compound
Resource: https://clue.io/

Up-regulated or higher (100):
SFTPC RUNX3 RNASE1 KDM3A SIRT3 H2BC5 H2BC4 EPAS1 MMP7 CCDC92 RARRES1 H2AC8 TXNIP VAMP8 SFTPD KPNA2 MAN2A1 H2BC8 CEMIP2 FUCA1 SELENOP SAT1 GMPR HECA INSIG1
H3C10 SCGB1A1 PTGS2 MYL6 GABARAPL1 ALDOC NELL2 CTSB EZR YPEL5 ARL4C CITED2 IFI27 NEDD9 H1-2 CD59 CXCR4 MIR22HG NEU1 COL4A5 CLU CHST1 KIF2C PSAP JUN
DNAJC6 UPK1B CDC42 NPC2 LXN ITGB1 TGFBR2 MAN2B1 TAX1BP3 FKBP1B SRGN TNFRSF21 VWA5A STXBP1 LAPTM4B SELENBP1 FDFT1 CAST ENO2 TIPARP CXADR H2AC6 TACC1 CPA3 FOLR1
H2BC21 TLE1 FTH1 BEX3 SQSTM1 LDOC1 PPP1R2 PTGS1 RAB9A KRT5 TUBA4A HOOK2 SARAF PINK1 HLA-E TM4SF1 BTG3 H2BC7 JAK1 KDM6A NTS RGCC SLPI GNAI2 CADM1

Down-regulated or lower (118):
LGR5, RAB25, HOXA10, TSC22D3, ANK2, ANO1, SHMT2, AZGP1, CANT1, DCN, POLE2, FASN, CHPT1, TFPI2, ERG, COL14A1, ANP32A, KLF2, TSPAN8, SKP2, WDR12, SYNE3, COL15A1, EGFR, SORBS2,
PPP1R14B, MYC, WDR74, TMEM97, PAK1IP1, DPH2, MTHFD2, RPP40, FLG, S100P, GDF15, LOX, DLEU1, CXCL12, POSTN, NT5DC2, PPIF, NME4, FXYD3, COMT, IMPA2, TYMS, S100A14, ADH1B, LHFPL6,
RRS1, DPYD, PRDX3, GALNT7, CDC25A, PCLAF, NUPR1, ALDH1A3, MCM6, CXCL14, MTHFD1, GUCY1A1, CPE, FHL1, PYCR1, EIF5A, HLA-DQB1, CCDC86, NPM3, SRM, FANCI, ABCE1, COL8A2, MYB, PROM1,
SPDEF, SPRY4, F12, NOP16, TRIB3, PEG3, CEBPA, SLURP1, BCHE, FAM216A, VCAN, LMNB1, NIBAN1, APOD, IGFBP5, B4GALT6, DCTD, MRPS2, SYNM, PCOLCE2, ETV1, ICAM3, SLC7A1, CD34, LY6E,
CKAP4, AKAP1, MYBPC1, CEACAM5, NR3C1, CA12, HOXC6, PCOLCE, SORD, TWIST1, IFRD2, MIA, IL17RB, ATF5, PTGES, TFF3, SPRY2, SULF1
